Gene list: AZD2858_NCI-H596
Species: Homo sapiens
Database: Harmonizome dataset Tahoe Therapeutics Tahoe 100M Perturbation Atlas
Description: AZD2858 perturbation in NCI-H596 cell line (Tahoe Therapeutics)
Set type: drug perturbation
Association: gene-drug perturbation associations by differential expression of gene following drug perturbation
Measurement: gene expression by RNA-seq

Increased expression (29):
RBPJ, AKAP12, TRIO, HIVEP3, SLC2A13, TRA2A, NPAS2, KMT2C, PSD3, RPLP0, RBM39, GOLGA4, GNAS, RPL12, FN1, KMT2E, PDE3A, B2M, SON, ZSWIM6, ZC3HAV1, RPL11, PTK2, GPC6, RPL7A,
NUCKS1, LSAMP, PTMA, PDLIM5

Decreased expression (20):
- UBC (ubiquitin C)
- NKD1 (NKD inhibitor of Wnt signaling pathway 1)
- ROBO2 (roundabout guidance receptor 2)
- SNX9 (sorting nexin 9)
- PDE4D (phosphodiesterase 4D)
- GAPDH (glyceraldehyde-3-phosphate dehydrogenase)
- VIM (vimentin)
- RPS16 (ribosomal protein S16)
- PLCB1 (phospholipase C beta 1)
- ASH1L (ASH1 like histone lysine methyltransferase)
- MT2A (metallothionein 2A)
- PARD3 (par-3 family cell polarity regulator)
- DLG1 (discs large MAGUK scaffold protein 1)
- RPLP1 (ribosomal protein lateral stalk subunit P1)
- H3-3B (H3.3 histone B)
- EGFR (epidermal growth factor receptor)
- DNAJC5 (DnaJ heat shock protein family (Hsp40) member C5)
- RPS27A (ribosomal protein S27a)
- MACF1 (microtubule actin crosslinking factor 1)
- FNDC3B (fibronectin type III domain containing 3B)
